MAPK14 CPC005 HA1E 24H:BRD-K54095730-001-01-5:10
Homo sapiens, KEA3, L1000FWD kinase drug targets library

Content: genes that change under drugs that target the kinase (L1000)

Genes (483):
A2M, ABHD17A, ACKR3, ACLY, ACSF2, ACTA2, ADD3, ADIPOQ, AGT, AGTR1, AHNAK, AHNAK2, AIM2, AKAP8L, AKR7A2, ANGPT1, ANXA1, AP1S2, AP5Z1, APOLD1, AREG, ARHGAP29, ARHGEF2, ARMCX2, ASCL1,
ASNS, ASPH, ATP1B1, ATP8B1, AURKB, AXL, BANF1, BCHE, BCL2L1, BIRC3, BST2, BTBD3, CA2, CADM1, CALD1, CALR, CAPG, CAPZB, CARS1, CASP7, CAV1, CBX5, CBX6, CCL2, CCL5,
CCND1, CCND2, CCNE2, CD14, CD163, CD36, CD44, CD74, CDC25B, CDC45, CDCP1, CDH2, CDK1, CDKN1B, CEACAM5, CEMIP, CENPU, CES3, CFI, CHI3L1, CHIC2, CHST15, CIDEC, CKS2, CLEC2B,
CLGN, CLIC1, CLNS1A, COG2, COL13A1, COL3A1, COL9A3, CPE, CPS1, CSRP2, CST1, CST4, CST7, CTSC, CTSD, CTSL, CXCL12, CXCL8, CXCR4, CYB5A, CYBB, CYP1B1, CYP27B1, CYP51A1, CYRIA,
CYTH1, DBN1, DCBLD2, DCN, DDX3Y, DHFR, DHRS7, DMD, DPYSL3, DSTN, DTL, DUSP10, DUSP4, DUSP6, DUT, EAPP, EDEM1, EFEMP1, EFNA1, EGR3, EIF4A1, ELF3, ELK3, EMP3, ENO1,
ENPP2, EPHA3, ERLIN2, ETS2, EYA1, EZH2, F11R, FABP4, FABP5, FBLN1, FEN1, FGG, FHL1, FHL2, FOSB, FOSL1, FOSL2, FOXD1, FOXF1, FOXO3, FRY, FTH1, FXYD3, G0S2, G3BP1,
GADD45B, GAL, GALNT2, GARS1, GATA3, GATA6, GBP1, GDPD5, GINS1, GINS2, GLRX, GNA11, GPI, GPNMB, GPSM2, GPX3, GREB1, GSAP, GSTA4, GSTM3, GSTO1, GSTT1, GTF3A, GZMK, H2AC6,
H2AX, H2BC12L, H2BC4, H2BC5, H2BC8, HADH, HAUS4, HEG1, HELLS, HERC6, HES1, HGS, HLA-B, HLA-DMB, HMGA1, HMGA2, HMGB2, HMGCS1, HMGCS2, HMOX1, HOPX, HOXA10, HOXA5, HSP90AB1, HSPA8,
HSPH1, ID3, ID4, IDH2, IDI1, IDO1, IFI27, IFI6, IFIT1, IFITM1, IGF2BP3, IGFBP3, IGFBP5, IL10RA, IL1B, IL1R1, INSIG1, IRAG2, IRF8, IRF9, ISG15, ITGA3, ITGA6, ITGA8, ITGB4,
ITPR3, JADE2, JMJD6, JUNB, JUND, KAT6A, KCTD12, KLF10, KLK11, KRT13, KRT23, KRT7, LAPTM4B, LASP1, LGALS3BP, LGALS8, LHFPL2, LMCD1, LMOD1, LSM1, LTB, LUM, LY6D, MAB21L1, MACF1,
MAFF, MAP2K6, MAPK1, MARCHF6, MARCKSL1, MARS1, MATN2, MCM2, MCM3, MCM4, MCM5, MCM6, MCM7, MCTP1, ME1, MEF2C, MEIS1, MGLL, MGP, MKNK2, MLPH, MMP9, MN1, MSMB, MSMO1,
MT1F, MTA1, MX1, MXRA5, MYH10, MYLK, MYO5A, NAV2, NAV3, NBL1, NEDD9, NEK2, NFE2L1, NFIB, NFIL3, NFKBIA, NISCH, NLRP2, NNT, NOL3, NQO2, NR4A1, NR4A2, NR4A3, NRP1,
NT5DC2, NT5E, NUP98, NUSAP1, OLFM4, OPN3, PAIP1, PALLD, PAX8, PCBP2, PCLAF, PCNA, PCP4, PDGFA, PDLIM1, PEG10, PER1, PGAM1, PGM1, PHLDA1, PHLDA2, PHLPP1, PIP, PITPNC1, PLAAT3,
PLAC8, PLAU, PLAUR, PLEC, PLEK, PLIN1, PMAIP1, PNP, PODXL, POLE3, POSTN, PPFIBP1, PPIF, PPL, PPP1R1A, PPP1R3C, PRC1, PRF1, PRPF4, PRSS23, PSAT1, PSMC5, PSMD2, PSMF1, PSMG1,
PTGIS, PTN, PTX3, RABEP2, RAC2, RACGAP1, RAD1, RAD23B, RARRES2, RCBTB2, REEP5, REV3L, RHCG, RHOB, RHOBTB1, RHOC, RHOF, RNASE4, RNF130, RNF167, RNF6, ROBO1, RRM1, RTCA, RTN2,
RUBCNL, S100A10, S100P, SAT1, SCD5, SCGB1A1, SCML1, SCNN1A, SCYL3, SEMA3C, SEMA5A, SFRP1, SIK1, SKIC8, SKP2, SLBP, SLC20A1, SLC24A3, SLC39A14, SLC47A1, SLC7A11, SLCO4A1, SMAD4, SMAD7, SMPDL3A,
SMURF2, SNCA, SNRPE, SNX10, SORD, SOX4, SOX9, SPAG4, SPARC, SPATS2L, SPRY2, SPRY4, SPTSSA, SQLE, SQOR, SQSTM1, SRC, SRPX, STC1, STX1A, SULF1, SYBU, SYNE3, TBX3, TCEAL1,
TCL1A, TCN1, TDP2, TFAP2A, TFPI2, TGFB1, THBS1, THBS2, TIAM1, TIMELESS, TIMP3, TIPARP, TLE4, TM4SF1, TMC5, TMEM100, TMEM14A, TMEM158, TMEM45A, TMPO, TNFAIP3, TNFRSF11B, TNFRSF12A, TNIP1, TOM1L1,
TOP2A, TOX, TP53, TPD52L1, TPSAB1, TPSB2, TRD, TRDV3, TRIM8, TSC22D3, TSPAN4, TSPYL4, TUFT1, TUG1, TYMS, UBE2C, UGT2B17, UTP14A, VDAC1, WARS1, WEE1, WFDC2, WSB2, WWP1, XK,
XPOT, XYLT1, YARS1, YWHAE, YWHAH, ZNF331, ZNF91, ZWINT
